Organism: Homo sapiens
Source: Harmonizome dataset NIBR DRUG-seq U2OS MoA Box Gene Expression Profiles
Set type: drug perturbation
Association: gene-drug perturbation associations by differential expression of gene following drug perturbation
Measurement: gene expression by RNA-seq

Increased expression (163):
ITM2C, ATP6V0B, UPP1, BLVRB, SCD, LGALS3BP, CD63, NPC2, RNASEK, FTL, FTH1, CUTA, GSTP1, SQSTM1, DDIT4, TIMP1, RNF145, CD151, SH3D19, SSC4D, COPRS, SNX8, RPS5, TMEM147, IFI30,
RARRES2, RPL18A, MVK, LAMTOR1, EGFL7, DHCR7, URGCP-MRPS24, SAT2, S100A6, SLC3A2, AVPI1, AKR7A2, DPM3, FASN, SH2D5, NUPR1, RPLP1, NDUFB7, HSD17B10, VPS28, CSTB, MZT2B, GRN, NAT14, SSR4,
IFITM3, SMIM29, RABAC1, RPL28, BCL2L12, SLC25A39, GPC1, DGCR6L, HCFC1R1, RPL37A, CDK2AP2, RPL8, PPIB, MAGED1, QPRT, STX3, PAFAH1B3, SURF1, COMMD4, VEGFB, GPX4, RPL13A, TECR, CERS4, RPL18,
PDLIM4, METRN, COPE, RPL15, RPS15, GUK1, ECI1, PDXK, DHCR24, NEURL1, BAX, MFGE8, BLOC1S1, SEC61A1, MDK, MYL6, THOC6, GABARAP, P4HB, POLD2, SLC66A1, FXYD5, HMGA1, MYDGF, MVD,
SERTAD1, RPS2, CORO1B, SLC25A6, RNF181, AGTRAP, MRPL41, MAP2K2, COX6B1, EEF1D, COX8A, YIF1A, TRMT112, VAT1, CIB1, HRK, ASAH1, FADS2, GRINA, TRIP6, PCYT2, CTSD, SRMS, GET3, RPS27,
MPG, WDR54, NAPSA, TOLLIP, TNNI3, MBOAT7, HAGHL, LPCAT1, MRPL13, GNS, JUND, MAPKAPK3, RPS15A, ALKBH7, RHOG, FAM50A, MZT2A, CORO7-PAM16, HMG20B, ACYP2, ZNHIT1, NSDHL, SEPTIN5, RPS3, HDAC5,
ATF4, FLOT2, LMTK1, CD70, GAPDH, SMDT1, NT5DC2, AKR1A1, SNTA1, NAXE, AURKAIP1, STX10, NDUFB10

Decreased expression (88):
ACTG1 DHRS2 TPM1 RBM3 POTEF RRM2 HNRNPD PRDX1 STMN1 CALM2 RAN HNRNPC RPS12 CEP76 SERPINE1 HNRNPA2B1 MTHFD2 DYNLL1 TAGLN HSP90AB1 CLPTM1L GNB1 CDC42 ILF2 ZNHIT6
XPO1 EDN2 XRCC6 GOLPH3L HNRNPAB EIF4G2 TFDP1 PPM1D SLBP HSPA1A MT1E MYEOV MRFAP1 SRSF2 KLHDC2 RHOA TRIO LDHD CCT2 RAP1GDS1 SRSF7 DTD1 ST6GALNAC5 CMAS SRSF1
COTL1 ERH PGAM4 PRDX3 CAPN2 DDX20 PSMD2 CREB5 CHCHD2 NDN CSE1L JPT1 UBE2N CYCS PGK1 PCBP1 CFH DNMT1 PHLDB2 CTPS1 RPS29 KIF5B TYMS FHL2 MZT1
TRAPPC11 RND3 SLMAP RPS27L TCP11L1 PRKCH RPS27A TGFB2 APOLD1 EIF3B EID2 CSTF3 LAMTOR5

Gene set: BB-27-MC77_10uM
Dose=10uM (Novartis)
